Organism: Homo sapiens
Source: Enrichr library LINCS L1000 Chem Pert
Set type: genes differentially expressed after treatment with a drug or compound
Resource: https://clue.io/

Up-regulated or higher (35):
- ABCB6 (ATP binding cassette subfamily B member 6 (LAN blood group))
- ANAPC5 (anaphase promoting complex subunit 5)
- APOA1 (apolipoprotein A1)
- APOE (apolipoprotein E)
- ATG9A (autophagy related 9A)
- BTN3A3 (butyrophilin subfamily 3 member A3)
- CACYBP (calcyclin binding protein)
- CD4 (CD4 molecule)
- CDK1 (cyclin dependent kinase 1)
- CEBPB (CCAAT enhancer binding protein beta)
- COX7A2 (cytochrome c oxidase subunit 7A2)
- COX7B (cytochrome c oxidase subunit 7B)
- CREB3L1 (cAMP responsive element binding protein 3 like 1)
- CYP2A7P1 (cytochrome P450 family 2 subfamily A member 7 pseudogene 1)
- CYP2W1 (cytochrome P450 family 2 subfamily W member 1)
- DCAF6 (DDB1 and CUL4 associated factor 6)
- DICER1 (dicer 1, ribonuclease III)
- GAR1 (GAR1 ribonucleoprotein)
- GJD2 (gap junction protein delta 2)
- HNRNPDL (heterogeneous nuclear ribonucleoprotein D like)
- ICAM3 (intercellular adhesion molecule 3)
- IL21R (interleukin 21 receptor)
- ITCH (itchy E3 ubiquitin protein ligase)
- KRT19P2 (keratin 19 pseudogene 2)
- LOXL1 (lysyl oxidase like 1)
- NTRK3 (neurotrophic receptor tyrosine kinase 3)
- PCCB (propionyl-CoA carboxylase subunit beta)
- PTK2B (protein tyrosine kinase 2 beta)
- TGM2 (transglutaminase 2)
- TIPARP (TCDD inducible poly(ADP-ribose) polymerase)
- WASHC3 (WASH complex subunit 3)
- ZKSCAN4 (zinc finger with KRAB and SCAN domains 4)
- ZNF451 (zinc finger protein 451)
- ZNF821 (zinc finger protein 821)
- ZNF83 (zinc finger protein 83)

Down-regulated or lower (71):
DDIT4, FAM234B, SMNDC1, EIF4E2, HGFAC, HNRNPAB, SH3BP5, KIF5C, CHD8, DENR, CCDC144A, LSM14A, CAPN10, PLS1, HCN2, CGREF1, BAHCC1, CACNB1, C2, ASAP3, DBH, DPF2, REEP5, CTTN, ATP2B1,
EIF2B3, TSPAN4, GP2, EED, CHRNG, EIF4EBP2, HDAC6, HBB, BCL7A, EHMT1, CEP85, AKR1B1, BMP8A, CD6, AK2, FGF5, COPE, ARHGAP25, ATP2C1, AURKA, CCL5, VIPAS39, FEV, CH25H, YJU2,
FAM153A, APEX1, CCR9, KCTD5, CORIN, CARMIL1, MNAT1, SLC5A6, BAZ2A, ACSBG1, JPT2, BLCAP, CHN2, FAM149B1, DHRS7, ARHGAP33, CA4, DKK3, NALF1, SOX11, ATP5PD

Gene list: CPC013 HEPG2 6H-BRD-K29622226-10.0
